Gene list: GSE239844 1 V 5 CRIZOTINIB HUMAN
Species: Homo sapiens
Database: Enrichr library RummaGEO DrugPerturbations 2025
Study: GSE239844
Set type: genes differentially expressed after treatment with a drug or compound
Resource: https://rummageo.com/

Up-regulated or higher (353):
AASS, ABLIM3, ABTB2, ADAMTS15, ADAMTS17, ADI1, ADIRF, AGFG2, AHNAK2, AHR, AK3, ALDH1A3, ALDH9A1, ALPP, ANTXR1, AP5M1, APBB1, AQR, ARCN1, ARHGAP26, ARHGAP4, ARHGAP45, ARHGEF11, ARMCX1, ARMCX2,
ATG12, ATP5MJ, ATP6AP2, ATP9B, B3GNT9, BACE1, BEX5, BHLHE41, BLOC1S6, BNC2, BRD10, BTN2A1, CACNA2D4, CADPS, CAMK1D, CAMK2D, CAVIN3, CCDC22, CCDC25, CCDC9B, CCNK, CD109, CD163L1, CDC37L1, CDC42EP2,
CDH4, CDKN2A, CFAP73, CGN, CHORDC1, CLIC3, CNDP2, CNRIP1, CNTLN, COPS2, COPS7B, COX7A2, CPEB4, CRACDL, CRIP2, CSAG3, CTRB1, CYP1B1, CYP2U1, CYP4V2, DAAM2, DCHS1, DCTN6, DDX24, DEMA1,
DENND4C, DHRS7, DMAC1, DMRTA1, DNAH11, DNM3, DOCK5, DOK5, DOK6, DOP1A, DPEP2, DPP10, DR1, DTD1, DUSP4, DYNLT3, EID1, ELOVL6, EMC4, EMC7, EMP1, EMP3, EPHB1, ERMP1, ETHE1,
EYA2, FAM110C, FAM117B, FAM120C, FAM174B, FBXO2, FOCAD, FTL, GABRQ, GAS2L2, GATA6, GFOD1, GIGYF2, GNB5, GOLM2, GON7, GPR63, GRIPAP1, GSPT2, GSTM1, GSTP1, H3-7, H4C15, HIF1A, HIPK2,
HMGN3, HMOX1, HPSE, HRNR, HS3ST3A1, HSD17B4, IFNE, IFT46, IGFBP6, IGFBP7, IL18, IL1RN, INAFM2, INO80, IRX5, IRX6, ITGB4, ITPK1, ITPR2, ITPRIP, JKAMP, KANK1, KANK2, KCNH8, KCNN4,
KDM4C, KDSR, KIF13A, KLHL32, KLHL4, KLHL9, LARP6, LCORL, LDHB, LHFPL1, LMO4, LRATD1, LRATD2, LTBP1, MAFB, MAGED1, MAGEH1, MANBA, MAPK6, MARCKS, MARK3, MEIS2, MFAP1, MGST1, MIGA1,
MLLT3, MMP2, MMP28, MOCOS, MPZL1, MRPL20, MSRA, MT1E, MTAP, MYEF2, MYO5A, NAA30, NALF2, NAP1L3, NAP1L5, NAPSA, NBEA, NCAM2, NCOA7, NDN, NDST3, NFIA, NFIB, NKAPD1, NKX2-8,
NNT, NQO1, NR2F1, NR2F2, NR3C1, NRXN3, NXF3, OTUD7B, PDE11A, PDE4DIP, PDE8A, PDHA1, PHF11, PIGA, PIK3R3, PIP4K2C, PKP2, PLCB4, PLD6, PLEKHA5, PLIN2, PLIN4, PLPP6, PPA2, PPIC,
PPP1R3F, PPP2R5C, PPP4R3A, PRAF2, PRDM6, PRDX5, PRKCQ, PRR32, PRSS12, PRSS2, PRSS21, PTGFR, PTGS2, PTP4A2, PTPN21, PTPRD, PTPRJ, PTPRM, PXK, PZP, RAB13, RAB21, RAI1, RANBP6, RAPGEF1,
RBM10, RCAN1, RCBTB2, RELCH, REPS2, RFXANK, RGPD2, RHOBTB3, RIC1, RMC1, RPS6, RRAD, RRAGA, RTF1, RTL8B, RUFY1, RUSC1, S100A11, S100A2, SDK1, SEC22B, SEC24D, SEC31A, SECISBP2L, SEMA5A,
SERF2, SERTM2, SETBP1, SH3RF3, SHC3, SHISAL1, SHOC1, SHROOM3, SIAE, SIK2, SIPA1L2, SIRPA, SLC30A4, SLC35C1, SLC41A2, SLIT3, SLITRK2, SLTM, SMARCA2, SMIM44, SMPD1, SNAPC3, SPATA7, SPHK2, SRPRA,
STK26, SYAP1, TBC1D2, TBX3, TENM3, TFE3, THSD7B, TLE4, TLE5, TLR3, TMEM140, TMEM200A, TMEM263, TMTC1, TNS2, TP53BP1, TRAPPC6B, TRIM16, TRIM26, TRIM4, TRIM6-TRIM34, TRIP6, TSPAN7, TSR2, TTC39C,
TUBGCP4, TUSC1, TWIST2, TXNRD1, UBFD1, UBL4A, USP28, USP51, VIM, VPS39, VPS52, VSTM2L, WDR7, XAGE1A, XKR6, XKR8, XYLT1, YTHDC2, ZC3H14, ZCCHC2, ZFHX4, ZFP37, ZNF215, ZNF395, ZNF436,
ZNF597, ZNF770, ZXDA

Down-regulated or lower (580):
AACS, AATF, ABAT, ABCA2, ABRAXAS2, ACE, ACP7, ADAM19, ADCY1, ADGRB2, ADM2, ADRA2B, AFAP1, AGMAT, AIFM2, AKR1E2, AMER1, ANKRD13B, ANP32A, AOC1, APMAP, APOBEC3B, APOBEC3C, AQP4, ARC,
AREG, ARF6, ARHGEF19, ARHGEF40, ARID3B, ARL5B, ARSJ, ASPNAT, ATF4, ATP2C2, ATP9A, ATRN, AXIN2, B4GALNT1, B4GALNT3, B4GALT5, BAG3, BCCIP, BECN1, BICD2, C14orf119, C6orf15, CACNA1H, CACNG4, CACNG6,
CARD10, CARMIL2, CASC3, CASP7, CBX6, CCDC3, CCDC43, CDAN1, CDH15, CDH24, CDK5R1, CDK5R2, CELSR1, CFAP251, CHDH, CHRNB4, CHST15, CHST6, CHSY3, CHURC1, CLDN1, CLDN16, CLSTN1, CMTM3, CNEP1R1,
CNTNAP1, COL6A1, COQ5, CORO1A, CPVL, CRABP1, CRKL, CRLF3, CRLS1, CSF2RA, CSNK2A3, CSPG5, CSRNP3, CTBP2, CTDSPL, CTHRC1, CTNNB1, CTSV, CWC25, CX3CL1, CYP11A1, DBNDD1, DDX42, DDX52, DENND10,
DIP2A, DKK3, DLX4, DLX6, DNAH3, DNAJA4, DNAJC22, DNAJC7, DNTTIP1, DOCK1, DOCK10, DOK7, DRC1, DSC3, DSPP, DTD2, DUSP18, DUSP3, DUSP6, DUSP7, EDC3, EEF1A2, EEF1AKMT2, EFR3B, EFS,
EIF2B1, EIF5A2, ELFN2, ELOVL2, ELOVL7, EMB, EMILIN2, ENTPD6, EPB41L4B, EPHA10, EPHB3, EPN2, EREG, ERP44, ERRFI1, ETNK2, ETV4, F2RL1, F8A2, F8A3, FADS2, FAM171A2, FAM222B, FAM81A, FBLIM1,
FBLN1, FBLN2, FBN3, FBXL16, FBXL20, FGFR4, FITM2, FKBP10, FKBP3, FLNC, FLVCR2, FMNL1, FMNL2, FNBP1, FOS, FOXA1, FOXB1, FOXL2, FOXRED2, FRMPD2, FSTL4, FYN, FZD9, GABRB3, GALNT6,
GAPVD1, GAREM2, GARNL3, GBGT1, GCLC, GGTLC1, GIT1, GJD3, GLCE, GMNN, GNB4, GNG4, GOLGA3, GPC4, GPR137B, GPR37, GPR87, GPX3, GSTT2B, GTF2H2C_2, GUCY1B1, H2AC11, H2AC4, H2BC4, H2BC9,
H3C7, HACD4, HCAR1, HCN2, HEATR4, HGSNAT, HIF1AN, HIP1, HIVEP3, HLA-DRB3, HLTF, HMG20A, HOMER2, HOOK1, HOXA1, HOXB3, HOXB5, HOXB6, HOXB7, HOXB8, HOXB9, HOXD4, HOXD8, HS6ST2, ICAM2,
ICOSLG, IDS, IGF2, IGF2BP1, IGF2BP3, IGFBP4, IGFBPL1, IKZF1, IL13RA1, IL27RA, IL38, IMPDH1, INPP5F, INTS8, IQSEC1, IRF5, IRX2, ITGB8, JDP2, JOSD1, JOSD2, JRK, JUP, KCNS3, KIAA0930,
KIF12, KIF21B, KLHL12, KLK1, KLK10, KLK6, KRT20, KRT23, KRT81, KRTAP3-1, KRTAP4-9, L1CAM, L2HGDH, LAD1, LAMC1, LAYN, LCK, LCN10, LFNG, LGR6, LHX6, LIF, LOC102724428, LOC102724560, LPCAT1,
LRFN5, LRIG3, LRRC10B, LRRC20, LRRC3, LRRC57, LRRC8A, LRRN4, LSM12, LTBP4, LY75-CD302, LYNX1, LYNX1-SLURP2, MAG, MAJIN, MAP2K4, MAP4K3, MAP6, MARVELD2, MBD4, MBIP, MCCC2, MEGF6, METTL17, MFAP2,
MFHAS1, MGAT5, MGMT, MLF1, MLLT6, MMP12, MMP9, MMS19, MORF4L2, MORN4, MPP2, MSX1, MTCL2, MTFR1, MTSS1, MVB12B, MYH14, MYO1D, MYRF, N4BP3, NACC2, NAGS, NDRG4, NDST1, NEBL,
NEMP2, NF1, NGEF, NICN1, NID1, NINL, NIPAL4, NKX3-2, NOD2, NOTCH1, NOTUM, NPTXR, NTN1, NUAK2, NUBPL, NUP210, NUP62CL, OCLN, OLFML2A, OR10H1, OR2T6, OR3A1, OR3A2, ORMDL3, P2RX5,
P3H4, PACSIN2, PACSIN3, PALD1, PALM, PAPLN, PAPSS2, PAQR5, PARP6, PDE2A, PDE9A, PDIA5, PDXK, PEX26, PGAP3, PGBD5, PHETA2, PHYHD1, PI4K2A, PI4K2B, PIK3CB, PIN4, PIP4K2B, PKN3, PLEKHO1,
PLK3, PLXND1, PNMA8B, PODXL2, PON2, PPA1, PPP1R14A, PPP1R14C, PPP4R1, PRPF38B, PRXL2A, PSAT1, PTCH1, PTK7, PTP4A3, PXDN, PYCR1, QNG1, QSOX2, RAB11FIP4, RAB15, RAB2B, RAB40A, RAB6B, RANBP17,
RAPH1, RASSF10, RBPMS2, RETREG3, RFFL, RGS12, RIMS3, RIN2, RNASE7, RNF141, RNF150, RNF212, RPL23, RPS24, RPSA2, SAPCD2, SBF2, SCAMP2, SCARB1, SCD5, SCUBE3, SDC3, SEMA4D, SEPTIN3, SEPTIN5,
SERINC5, SFRP1, SH2B3, SH3BP5, SH3PXD2B, SH3TC1, SHANK2, SHF, SHROOM2, SIN3A, SKIC8, SLC12A5, SLC12A7, SLC13A3, SLC15A4, SLC25A18, SLC25A25, SLC26A11, SLC2A10, SLC36A1, SLC46A1, SLC6A20, SLC7A5, SLCO4A1, SMAD5,
SMIM29, SMURF2, SNAP23, SNRPB2, SNX10, SOCS4, SPARC, SPIDR, SPMAP2, SPNS2, SPOCK1, SPPL3, SPRED3, SPTSSA, SRC, SRPX2, SSH1, STARD3, STAT5B, STEAP1, STK40, STRN3, STX2, STX6, SUGCT,
SUSD2, SUZ12, SYT13, SYT7, TAF15, TASP1, TBX20, TBXT, TCF20, TCF7, TCTN2, TEP1, TFAP2C, TGIF2, TGM7, THSD1, TIMP2, TIPARP, TLR6, TM4SF1, TM9SF3, TMEM150C, TMEM200B, TMEM278, TMEM62,
TMEM68, TMLHE, TMPRSS2, TMPRSS6, TMT1B, TNFSF15, TNNI1, TNNI3, TNNT1, TNS4, TOMM34, TOP1, TOX4, TP53, TP53I11, TRAF5, TRHDE, TRIM7, TRIM8, TRIQK, TSPAN18, TSPAN6, TSPEAR, TSPYL5, TUBB2B,
U2AF1, UAP1L1, UBL3, UNC119B, UNC5A, USP43, WNT11, WWTR1, XRCC4, XRRA1, XYLB, YIPF6, ZBTB46, ZCCHC8, ZCCHC9, ZDBF2, ZFP3, ZIC2, ZNF100, ZNF114, ZNF135, ZNF207, ZNF219, ZNF229, ZNF256,
ZNF268, ZNF28, ZNF354C, ZNF404, ZNF414, ZNF454, ZNF469, ZNF486, ZNF502, ZNF503, ZNF506, ZNF518A, ZNF528, ZNF560, ZNF570, ZNF585B, ZNF626, ZNF677, ZNF682, ZNF717, ZNF726, ZNF730, ZNF793, ZNF850, ZNF879,
ZNF880, ZNF888, ZNRF3, ZSCAN18, ZYG11A
